Signature: C646 (CHEMBL1797936)
Species: Homo sapiens
Database: PTMsigDB
Category: PERT-P100-DIA

Proteins with sites that go up (4):
- PLEC (plectin): T4030 up
- SRRM1 (serine and arginine repetitive matrix 1): S402 up
- KIF4A (kinesin family member 4A): S801 up
- NUP214 (nucleoporin 214): S1023 up

Proteins with sites that go down (2):
- DPF2 (double PHD fingers 2): S142 down
- TMPO (thymopoietin): T160 down
